Set: BRD-K64890080_BI-2536_MDAMB231_24_h_1.11_um
Species: Homo sapiens
Database: Harmonizome dataset LINCS L1000 CMAP Signatures of Differentially Expressed Genes for Small Molecules
Set type: small molecule perturbation
Association: gene-small molecule associations by differential expression of gene following small molecule perturbation
Measurement: gene expression by L1000 assay

Increased expression (73):
- SQLE (squalene epoxidase)
- BNIP3L (BCL2 interacting protein 3 like)
- SAT1 (spermidine/spermine N1-acetyltransferase 1)
- CTTN (cortactin)
- MAF (MAF bZIP transcription factor)
- HHEX (hematopoietically expressed homeobox)
- HMGCR (3-hydroxy-3-methylglutaryl-CoA reductase)
- LAMP2 (lysosome associated membrane protein 2)
- DDIT4 (DNA damage inducible transcript 4)
- INSIG1 (insulin induced gene 1)
- MAP7 (microtubule associated protein 7)
- TUBA1A (tubulin alpha 1a)
- FTH1 (ferritin heavy chain 1)
- TAX1BP3 (Tax1 binding protein 3)
- AKR1C1 (aldo-keto reductase family 1 member C1)
- PPP2R5A (protein phosphatase 2 regulatory subunit B'alpha)
- GAS6 (growth arrest specific 6)
- LTBP3 (latent transforming growth factor beta binding protein 3)
- AKR1C2 (aldo-keto reductase family 1 member C2)
- FABP4 (fatty acid binding protein 4)
- ENPP1 (ectonucleotide pyrophosphatase/phosphodiesterase 1)
- GDPD5 (glycerophosphodiester phosphodiesterase domain containing 5)
- SPINT2 (serine peptidase inhibitor, Kunitz type 2)
- OSR2 (odd-skipped related transciption factor 2)
- FGG (fibrinogen gamma chain)
- H2AC6 (H2A clustered histone 6)
- ASMTL (acetylserotonin O-methyltransferase like)
- NEU1 (neuraminidase 1)
- MXD4 (MAX dimerization protein 4)
- CHMP4A (charged multivesicular body protein 4A)
- DHCR7 (7-dehydrocholesterol reductase)
- ATF3 (activating transcription factor 3)
- SSR4 (signal sequence receptor subunit 4)
- H1-2 (H1.2 linker histone, cluster member)
- WIPI1 (WD repeat domain, phosphoinositide interacting 1)
- LDLR (low density lipoprotein receptor)
- TPD52L1 (TPD52 like 1)
- KLHL24 (kelch like family member 24)
- DNAJC6 (DnaJ heat shock protein family (Hsp40) member C6)
- CLU (clusterin)
- MSMO1 (methylsterol monooxygenase 1)
- CADM1 (cell adhesion molecule 1)
- LUM (lumican)
- NOL3 (nucleolar protein 3)
- CCNG2 (cyclin G2)
- 1060P11.3
- LIMCH1 (LIM and calponin homology domains 1)
- PNRC1 (proline rich nuclear receptor coactivator 1)
- COX7A1 (cytochrome c oxidase subunit 7A1)
- CLEC3B (C-type lectin domain family 3 member B)
- FOLR1 (folate receptor alpha)
- SFRP4 (secreted frizzled related protein 4)
- KIF2C (kinesin family member 2C)
- CARMIL1 (capping protein regulator and myosin 1 linker 1)
- FYN (FYN proto-oncogene, Src family tyrosine kinase)
- PDGFRL (platelet derived growth factor receptor like)
- SELENOP (selenoprotein P)
- HMG20B (high mobility group 20B)
- MT1X (metallothionein 1X)
- LGMN (legumain)
- ALDOC (aldolase, fructose-bisphosphate C)
- MAN1A1 (mannosidase alpha class 1A member 1)
- SCD (stearoyl-CoA desaturase)
- BTG2 (BTG anti-proliferation factor 2)
- CFD (complement factor D)
- FDFT1 (farnesyl-diphosphate farnesyltransferase 1)
- TENT5A (terminal nucleotidyltransferase 5A)
- DHCR24 (24-dehydrocholesterol reductase)
- ADI1 (acireductone dioxygenase 1)
- CCDC85B (coiled-coil domain containing 85B)
- FBXO2 (F-box protein 2)
- POR (cytochrome p450 oxidoreductase)
- NDNF (neuron derived neurotrophic factor)

Decreased expression (83):
- ALOX5AP (arachidonate 5-lipoxygenase activating protein)
- ANPEP (alanyl aminopeptidase, membrane)
- AQP3 (aquaporin 3 (Gill blood group))
- ASF1B (anti-silencing function 1B histone chaperone)
- AZGP1 (alpha-2-glycoprotein 1, zinc-binding)
- CALML5 (calmodulin like 5)
- CCNA2 (cyclin A2)
- CCNE2 (cyclin E2)
- CD200 (CD200 molecule)
- CDC25A (cell division cycle 25A)
- CDC42EP3 (CDC42 effector protein 3)
- CDC45 (cell division cycle 45)
- CDC7 (cell division cycle 7)
- CDK1 (cyclin dependent kinase 1)
- CENPU (centromere protein U)
- CHPT1 (choline phosphotransferase 1)
- CKAP4 (cytoskeleton associated protein 4)
- CNN3 (calponin 3)
- DONSON (DNA replication fork stabilization factor DONSON)
- DTL (denticleless E3 ubiquitin protein ligase adapter)
- EFS (embryonal Fyn-associated substrate)
- EHF (ETS homologous factor)
- FEN1 (flap structure-specific endonuclease 1)
- FOXM1 (forkhead box M1)
- FXYD3 (FXYD domain containing ion transport regulator 3)
- GGH (gamma-glutamyl hydrolase)
- GINS1 (GINS complex subunit 1)
- GINS2 (GINS complex subunit 2)
- HLA-DQA1 (major histocompatibility complex, class II, DQ alpha 1)
- HOPX (HOP homeobox)
- HOXB7 (homeobox B7)
- KIF20A (kinesin family member 20A)
- LMNB1 (lamin B1)
- LMO4 (LIM domain only 4)
- LY6D (lymphocyte antigen 6 family member D)
- MAPK13 (mitogen-activated protein kinase 13)
- MCM10 (minichromosome maintenance 10 replication initiation factor)
- MCM2 (minichromosome maintenance complex component 2)
- MCM3 (minichromosome maintenance complex component 3)
- MCM4 (minichromosome maintenance complex component 4)
- MCM5 (minichromosome maintenance complex component 5)
- MCM6 (minichromosome maintenance complex component 6)
- MSMB (microseminoprotein beta)
- MSRA (methionine sulfoxide reductase A)
- MTHFD1 (methylenetetrahydrofolate dehydrogenase, cyclohydrolase and formyltetrahydrofolate synthetase 1)
- MYB (MYB proto-oncogene, transcription factor)
- MYBL2 (MYB proto-oncogene like 2)
- NDRG2 (NDRG family member 2)
- PARP2 (poly(ADP-ribose) polymerase 2)
- PCLAF (PCNA clamp associated factor)
- PCNA (proliferating cell nuclear antigen)
- PDHX (pyruvate dehydrogenase complex component X)
- PLAC8 (placenta associated 8)
- PLAT (plasminogen activator, tissue type)
- PLBD1 (phospholipase B domain containing 1)
- PNMA2 (PNMA family member 2)
- PODXL (podocalyxin like)
- POLE2 (DNA polymerase epsilon 2, accessory subunit)
- PRG2 (proteoglycan 2, pro eosinophil major basic protein)
- PRIM1 (DNA primase subunit 1)
- PRKCH (protein kinase C eta)
- RAD51AP1 (RAD51 associated protein 1)
- RFC3 (replication factor C subunit 3)
- RFC4 (replication factor C subunit 4)
- RRM1 (ribonucleotide reductase catalytic subunit M1)
- RRS1 (regulator of ribosome synthesis 1)
- S100P (S100 calcium binding protein P)
- SELL (selectin L)
- SERPINB2 (serpin family B member 2)
- SLC26A2 (solute carrier family 26 member 2)
- SLC38A1 (solute carrier family 38 member 1)
- SORBS3 (sorbin and SH3 domain containing 3)
- SPDL1 (spindle apparatus coiled-coil protein 1)
- SRD5A1 (steroid 5 alpha-reductase 1)
- SRGN (serglycin)
- SUV39H1 (SUV39H1 histone lysine methyltransferase)
- TACSTD2 (tumor associated calcium signal transducer 2)
- TARP (TCR gamma alternate reading frame protein)
- TMPO (thymopoietin)
- TRBC1 (T cell receptor beta constant 1)
- USP1 (ubiquitin specific peptidase 1)
- ZNF22 (zinc finger protein 22)
- ZWINT (ZW10 interacting kinetochore protein)
